# SOX7 OE human GSE10809 sample 1271

Organism: Homo sapiens
Source: Enrichr library Gene Perturbations from GEO
Set type: genes differentially expressed after knockdown, knockout, mutation or overexpression of the named gene
Resource: http://www.ncbi.nlm.nih.gov/geo/

Up-regulated or higher (195):
AACS, ACSL1, ACTB, ACTG1, AGL, AKR1B1, APELA, APOA1, APOA2, ARL6IP1, BEX1, BEX3, CALM2, CCDC81, CCKBR, CCNG1, CD24, CD63, CD99, CDH2, CER1, CKS2, COL4A1, CPE, CRYM,
CTSV, CXCR4, DCAF6, DKK1, DLK1, DNAJC15, DSP, ECH1, EEF1A1, EEF1A1P9, EEF1G, EIF4A2, EPCAM, EPSTI1, ERRFI1, ESRG, FAM162A, FAM85A, FN1, FOXQ1, FST, FZD5, FZD7, GABARAP, GAPDH,
GJA1, GPR160, GSTP1, GTF2IP1, H3P6, HIF1A, HLA-B, HLA-C, HMGN1, IGFBP3, IGFBP5, KCNK12, KIT, KRT18, KRT19, LAMB1, LAPTM4B, LEFTY1, LEFTY2, LGALS1, LINC00261, LINC00458, LOC100288985, LRRN1, MAGED1,
MARCKS, MDK, MGST2, MSMO1, MT-ATP6, MT-CO1, MT-CO2, MT-ND2, MT-ND3, MT-ND4, MXRA7, MYL6B, NACA4P, NCOA4, NUDT4, OST4, OTX2, PAPSS1, PFDN5, PFN1, PFN2, PLPP1, PLSCR2, PMAIP1, PPIA,
PRDX1, PRDX5, PRSS2, PRXL2A, PTGES3, PTGR1, RABAC1, RNASEK, RNF11, RPL10A, RPL11, RPL12, RPL13A, RPL17, RPL18AP3, RPL19, RPL21, RPL23, RPL23A, RPL24, RPL27A, RPL28, RPL3, RPL30, RPL31,
RPL34, RPL37A, RPL39, RPL41, RPL5, RPL9, RPLP0, RPLP2, RPS11, RPS12, RPS13, RPS14P3, RPS15, RPS16, RPS17, RPS18, RPS19, RPS20, RPS21, RPS23, RPS24, RPS26, RPS27, RPS27A, RPS29,
RPS3, RPS3A, RPS4X, RPS4Y1, RPS5, RPS9, RPSA, S100A13, S100A14, S100A16, S100A6, SDC4, SELENOW, SERPINB6, SERPINE2, SHISA2, SLC2A14, SLC2A3, SMYD3, SNURF, SPOCK1, SRPX, SRSF5, SSR4, STC1,
STK26, TBCA, TCEAL9, TFF1, TMEM123, TMEM14B, TMSB10, TMSB15A, TMSB4X, TOMM7, TPT1, TSLIG1, TSPAN13, TTC3, TUBA1A, TUBA1B, TUBA1C, UBA52, UBL5, WFDC2

Down-regulated or lower (405):
AARS1, ABCE1, ABRACL, ACTA1, ACTC1, ACTN1, ACTR3, ADSL, AK4, ALDOA, AMZ2, ANP32E, ANXA1, ANXA3, ANXA5, AP2M1, APEX1, ARF4, ARL4A, ASF1A, ASNS, ASNSD1, ATF4, ATP1B1, ATP5F1C,
ATP5MJ, ATP5PB, ATP5PF, AZIN1, BAMBI, BANF1, BCAS2, BCAT1, BLOC1S2, BOD1, BZW1, C11ORF48, C11orf58, C1QBP, C6orf62, CACYBP, CANX, CASP3, CAV1, CCN1, CCNA2, CCND2, CCT2, CCT3, CCT6A,
CCT7, CD81, CDC123, CDK2AP1, CDK4, CENPW, CHCHD2, CHCHD3, CHSY1, CIAO2A, CKS1B, CLIC1, CNIH1, CNN3, COA6, COPS3, COX5A, COX6C, COXFA4, CRIPTO3, CSNK2B, CSRP2, CST1, CTBP2, CTPS1,
CYC1, CYCS, CYP26A1, CYTOR, DACT1, DAZAP1, DDX21, DDX39A, DEK, DIMT1, DKC1, DNAJA1, DNAJB11, DUT, DYNLL1, EBPL, EEF1B2, EIF1AX, EIF1B, EIF2S2, EIF3CL, EIF3H, EIF3M, EIF4A3, EIF4EBP1,
EIF4H, EIF6, EMG1, ENO1, ENOPH1, ERH, ETF1, EXOSC8, EZR, FABP5, FBL, FGF13, FSTL1, FTL, FUS, FXYD5, GAL, GALNT7, GARS1, GAS5, GHITM, GMNN, GNG10, GNL3, GOT2,
GPI, GPX1, GPX4, GSTO1, GTF2H2, GTF3C6, H2AZ1, HEBP2, HERPUD1, HIGD1A, HINT1, HK1, HLA-DPB2, HMGA1, HMGB1, HMGN2, HNRNPAB, HNRNPC, HNRNPH1, HSP90AB1, HSP90B1, HSPA1A, HSPA5, HSPA8, HSPA9,
HSPE1, HSPH1, IARS1, ID1, ID3, IER2, IFITM1, IFITM2, IFITM3, IRF2BPL, ISCU, ITGB1, ITM2B, ITM2C, JARID2, JTB, L1TD1, LAMTOR1, LAPTM4A, LASP1, LBR, LDHA, LIN28A, LIN28B, LINC00623,
LMNB1, LOC100129361, LOC100505584, LOC728825, LRRC47, LSM6, MAD2L1, MAD2L2, MAK16, MAL2, MANF, MAPK6, MCM2, MCM3, MCM7, MGST1, MIF, MMADHC, MORF4, MRFAP1, MRPL15, MRPL18, MRPL3, MRPL32, MRPL36,
MRPS24, MRPS30, MRPS35, MRPS6, MT1E, MT1F, MT1G, MT1H, MT1HL1, MT1X, MT2A, MTHFD2, MYL12A, NAA50, NANOG, NAP1L3, NARS1, NDUFA1, NDUFA12, NDUFAF4, NHP2, NIFK, NMRK2, NOC3L, NOL7,
NOP10, NOP56, NOP58, NPM1, NPPB, NSA2, NTS, NUDT15, NUP37, OCIAD2, ODC1, OIP5, ORC6, OSTC, OTUD6B, PABPC3, PABPC4, PAICS, PARP1, PCNA, PDIA6, PDLIM1, PEA15, PEBP1, PHB1,
PHB2, PHF5A, PHGDH, PNP, POLR2G, POLR2L, POP5, POP7, POU5F1B, PPA1, PPIB, PPIL1, PPM1B, PPP1CA, PPT1, PRDX4, PRDX6, PRNP, PSAT1, PSMA1, PSMB3, PSMB5, PSMC1, PSMD12, PSMD14,
PSMG1, PSMG2, PTBP1, PTDSS1, PTMA, PTPRZ1, RAB13, RAB34, RAB5IF, RAN, RARS1, RCC2, REXO2, RNPS1, RPA2, RPA3, RPL22L1, RPL29, RPL36, RPL36A, RPL8, RPS27L, RRAS2, RRM2, RRS1,
RSL24D1, RTN4, RTRAF, S100A10, SBDS, SEC61G, SELENOK, SEPHS1, SET, SETP4, SF3B5, SFRP2, SHLD2, SHMT2, SINHCAF, SKP1, SLC25A5, SLC38A2, SLC39A10, SLC3A2, SLC7A3, SLC7A5, SMS, SNHG1, SNHG6,
SNHG8, SNRPD1, SNRPD3, SNRPE, SNRPF, SNRPG, SOCS2, SOD1, SPCS1, SPP1, SRM, SRP9, SRSF1, SRSF9, SSB, STIP1, SUCLA2, SYNCRIP, TAGLN, TALDO1, TAX1BP3, TCP1, TDP2, TES, THY1,
TIMCC, TIMM21, TJP1, TKT, TM9SF2, TMED2, TMEM126A, TMEM167A, TMEM97, TMX1, TOMM5, TOMM6, TPM1, TPRKB, TRIAP1, TRIM22, TRMT112, TRMT5, TUBB, TUBB2A, TUBB2B, TUBB3, TUBB4B, TUBB6, TXN,
TXNDC5, UBA2, UBC, UBE2C, UBE2E3, UCHL1, UCHL3, UFD1, UNG, UPP1, UQCRFS1, UQCRH, UQCRQ, VCAN, VCL, VDAC2, VDAC3, VOPP1, VSNL1, WEE1, XPOT, YBX3, YWHAE, YWHAG, ZFAS1,
ZFP42, ZIC3, ZNG1A, ZRANB2, ZWINT

Study: GSE10809
